# Coenzyme Q10 5281915 mouse GSE15129 sample 3452

Organism: Mus musculus
Source: Enrichr library Drug Perturbations from GEO
Set type: genes differentially expressed after treatment with a drug or compound
Resource: http://www.ncbi.nlm.nih.gov/geo/

Up-regulated or higher (228):
5730409E04Rik, 6820431F20Rik, 8030445P17Rik, 9630010G10Rik, Abhd3, Actb, Adipor2, Agt, Akr1a1, Alas2, Aldoc, Apod, Appl2, Arglu1, Arrdc3, Atp1b1, Atp5f1b, B2m, Basp1, BC094435, Bsg, Btg1, Calb2, Calm1, Calm2,
Cav1, Cd24a, Cd52, Cd81, Cdhr1, Cirbp, Ckb, Cldn11, Cldn5, Cox14, Cox6c, Cpe, Cplx1, Crtam, Cst3, D430041D05Rik, Dbi, Ddit4, Ddx17, Ddx5, Depp1, Dvl1, Eef1a1, Eef1b2, Eif3f,
Elovl5, Erdr1x, Erh, F3, Fabp7, Fam107a, Fam169a, Fam171b, Fam98b, Fbxo2, Fkbp3, Fkbp8, Fth1, Gad1, Gapdh, Gatm, Gdi1, Glul, Gm10221, Gm10268, Gm10269, Gm10293, GM20120, Gm2710, Gm3373,
Gm4076, Gm5643, Gm5805, Gng4, Gpam, Gpi1, Gpm6a, Gprasp2, Gprc5b, Gpsm1, Gpx1, Gvin1, H3f3b, H3f5, Hba-a1, Hbb-b1, Hmgn1, Htra1, Id4, Igkv6-23, Igtp, Itm2c, Kctd12, Lamp1, Laptm4a,
Ldha, LOC100048552, LOC100503721, LOC630855, Luc7l2, Ly6a, Ly6c1, Ly6h, Mal, Malat1, Mapk4, Mcf2l, Mdh2, Meg3, Meis2, Mela, Mobp, Morf4l1, Morf4l1-ps1, Mrps18c, Mrps34, Mt1, Mt2, Myl6, Nap1l5,
Nars1, Ndrg1, Ndufa11, Ndufa12, Ndufv2, Neat1, Nefh, Nefl, Nefm, Nfkbia, Nfu1, Nptn, Nsmce4a, Ntsr2, Nudt3, Olig1, Pacsin2, Pbx3, Pebp1, Pfdn6, Pgam1, Pgk1, Pink1, Pla2g7, Ppia,
Ppp2r1a, Mbp, Psat1, Psmb4, Rab5a, Rabac1, Rad21, Ramac, Ranbp9, Rbm3, Rdh5, Rgs5, Rheb, Rhob, Rhoq, Rnd2, Rnf149, Rpl12, Rpl14, Rpl17-ps10, Rpl22l1, Rpl27, Rpl27a, Rpl35a, Rpl37rt,
Rpl7, Rplp1, Rps27rt, Rps29, Rps6-ps4, Rps7, S100b, Scd2, Scg5, Sdc4, Selenom, Selenop, Septin7, Sgk1, Slc12a2, Slc25a4, Slc2a1, Slc30a3, Snap25, Snhg11, Snhg14, Snx2, Sorbs1, Sparc, Sparcl1,
Srgn, Srsf5, Stmn3, Synpr, Taf9-ps, Taldo1, Tecr, Tgtp1, Tjp1, Tmem128, Tpi1, Tpt1, Trf, Tsc22d3, Tshz1, Tuba1a, Ubb-ps, Ube2d1, Ube2d2a, Uba52, Ubl3, Vamp1, Vtn, Vwf, Wdr83os,
Xist, Ywhaz, Zic1

Down-regulated or lower (372):
Map1lc3a Pgrmc1 Olfm1 Lynx1 Sst Ccng2 Get3 Pdha1 Dzank1 Clip3 Ncdn Gm8225 Atp6ap1 Osbpl1a Slc39a10 Sptan1 Ndufa13 Rps15 Cap2 Tmem178 Frrs1l Kifap3 Stum Swi5 Frmd6
Shoc2 Gm6788 Ak5 Mpnd Tubb4a Wasf1 Psmd14 C1qbp Cox6a1 AW549877 Elp2 Neurod1 Adcy1 Tspan7 Tmem59l Pcsk1n C330006P03Rik Omg Cntn1 Uspl1 Ero1a Chchd10 Ncald Pdxp 2900054C01Rik
Pvalb Rps27a Serpine2 Chgb Sbk1 Reps2 Hspd1 Hspa1b Clstn1 Rpl36al Atp6v1a Coq10b Ppp3ca Rgs7 Ppp1r1b Dennd5a Pdp1 Junb Nrgn Atp6v0d1 Hspa5 Selenow Ca2 Itpka Mlf2
Hnrnpll Cplx2 Rtn3 Vxn Acot7 Nalcn Aco2 Pld3 Shank3 Arc AY036118 Mtpn Rims1 Vdac1 Ndrg2 Slc25a22 Slc12a5 Scn1b Cryab Khdrbs3 Armcx3 Camta2 Ddn Sgta Cept1
Tceal9 Dynll1 Ngef Rtn1 Atp6v1c1 Cyc1 Sv2b Fam217b Adgrl1 Scn2a Syt16 Epn1 Aplp1 Npas4 Rapgef2 Diras2 Hsbp1 Atp1a1 Tent4b Rab6a Rgs7bp B230337E12Rik Hspa1a Hpcal4 Arhgdia
GM19420 Tbcb Egr3 Fbxo33 Atp6v1d Ptms Stmn4 Nr1d2 Cstf2t Tspan3 Slc4a10 Snrpn Rsrp1 Slc17a7 Syn1 Tmbim6 Lcmt1 Tubb5 Sdcbp Cartpt Paip2 Plekhb1 Myh10 Cacna2d3 Prpf8
Astn1 Clptm1l Stx1a Capza2 Rpl7a Gm10335 Atp6v1g2 Dusp14 Mcts1 Clu Prkcg Avp Bex2 Mrfap1 Sybu Nr4a2 D430019H16Rik Atp1a3 Arpp21 Nr4a1 Ap1s1 Bmerb1 Pcbp1 Dusp6 Pde2a
Atp5mj Cadps2 Cfl1 Hsph1 Clk1 Arl1 Nrn1 Ywhah Manf Psmb7 Vps41 Arl6ip5 Wdr7 Hpca Rap1gap2 Hspa8 Vti1b Prdx5 Prickle2 Rgs8 Higd2a Sorl1 Rbfox1 Nkiras1 Gprasp1
Rpl10 Pgm2l1 Slc24a3 Cacybp Atp5f1d Rpl28 Syn2 Emc2 Uqcr11 Psmc3 Epc2 Eif4a2 Hspb1 Cs Gabrb2 Gm13430 Lzts3 Cyrib Tvp23b Ywhab Hlf Gm14419 Pcp4 Uqcrc1 Rpl31-ps12
Dusp1 Qdpr Fastkd5 Rab7 Egr2 Ptgds Calr Tmsb4x Nop10 Gm5526 Stmn2 Bex1 Cyfip2 Rps8 Rgs4 Mt3 Pltp Plcxd2 Coa3 Gpx4 Nnat Eef1a2 Nsg2 Eno2 Nptx1
Uqcrfs1 Sdf2 Nckap1 Ndufa5 Ppa1 Fos Klc1 Lmtk2 Snx17 Npy Tkt Sgtb Dynll2 Psap Mtch1 Naa38 3110073H01Rik Slc22a17 Cct5 Ndn Atp5mk Atp2a2 Zcchc18 Gm11702 GM3601 Rps5
Ndufa8 Saraf Rpl8 Ndufa1 Bbln Cox4i1 Rps16-ps2 Nme1 Rpl23a Jund Dnm1 Egr4 Tuba4a Snap47 Nr4a3 Glyr1 Coxfa4 Thy1 Gabrb1 Vip Mrps18a Ralyl Chn1 Atp5f1e Arhgap44
Vps28 Dnajb1 Wdr82 Polr2b Tmem151a Zbtb11 Lsm14a Eid1 Syt1 Chchd2 Atp6ap2 Rpl10a Lin7a Hsp90ab1 Egr1 Snx3 Rps25 Spryd7 Mmd Zfp365 Pcdh8 Chordc1 P4htm Pde1b Yaf2
Camkv Cyp46a1 Itpr1 Atp5me Dstn Vamp2 Jph4 Tspan13 Ubc Nt5dc3 Cck LOC100044627 Vcp Ctxn1 Akirin1 Stxbp1 Rpl38 Plppr4 Igsf8 Septin5 Rragc Hectd4 Nsmf Smim13 Naca
Fgf13 Fau Washc5 Dnaja1 Stub1 Sumo2 Pop5 Rgs2 GM19558 Snord47 Prkcb Fbxl16 Snrnp27 Mtcl1 Gabra1 Arpp19 Tspyl4 Pnma8a Trnp1 Rps11 Prkar1b

Study: GSE15129
